# BRD-K22481359

Organism: Homo sapiens
Source: Harmonizome dataset LINCS L1000 CMAP Chemical Perturbation Consensus Signatures
Set type: small molecule perturbation
Association: gene-small molecule associations by differential expression of gene following small molecule perturbation
Measurement: gene expression by L1000 assay

Increased expression (174):
NIPSNAP2, MAD2L1, HMGN4, VEGFC, TMEM106B, RNF146, TMX1, KRCC1, GNG10, VAPA, CNKSR1, DIMT1, TRDMT1, RAB28, DPY19L4, HAS2, MYL12A, RYK, ITGBL1, PSMG2, LEPR, SPART, TMEM14B, ERO1A, CCDC90B,
SNAI2, TSPYL1, ABI1, PSMC6, CYRIB, CHMP1B, MEAF6, UFL1, CDC73, RNF141, RBM7, C1D, MR1, B3GALNT1, SLC30A9, CCT6B, CTAGE9, CSN2, ARHGAP5, GALNT1, MED4, GTF2H5, TNKS2, ARFIP1, PFN2,
LMBRD1, ACVR1, ANXA7, GSTO1, DUOX1, SAV1, ARPC5, PTPN12, ANKRA2, PDP1, KATNBL1, SLC25A24, TPD52L1, VBP1, EHF, THAP12, NAB1, OXSR1, STAM2, SEH1L, SOS2, COMMD8, ACTR3, MYL12B, RNF170,
MACROD1, CXCL8, CLDN4, TWSG1, PEX7, ENPP1, LYPLA1, TMEM231, PDCD10, CTBS, RBBP8, SIPA1L1, FZD6, EBAG9, DEK, PIGK, LSM6, KYAT3, EMP1, UBASH3A, S100A6, AGA, SPTSSA, UBL3, CYP1B1,
ANP32E, SMS, ANKRD12, NUP54, ID4, CNIH1, LRRC40, AHR, CHMP3, FABP4, SMAD2, VRK1, TCF4, HS3ST1, GABRP, WTAP, LAMTOR3, MARCHF7, ANAPC10, KRT5, IPO5, CDC50A, PAM, TACSTD2, PSMA2,
TVP23B, TRMT11, S100A13, FBXL4, ZNF415, SCAMP1, ADSS2, UBE2K, CHST2, CAPZA2, TMOD1, RAD23B, TMEM126B, H6PD, NRAS, ZSCAN18, MGAT2, CDKN2AIP, FGL1, GLS, ERH, FKBP10, IL21, LAMTOR5, PSMB1,
COMMD3, TEX30, ACTR10, FGGY, S100A2, DCUN1D1, PHYH, METRN, METTL18, WEE1, KPNA3, YIPF4, BBOF1, HDDC2, STXBP3, BEX4, ANXA4, AGFG1, RPS27L, RASSF9, TMEM134, OXCT1, ADAM9, RMDN1

Decreased expression (235):
EIF3K, SNRPA, MBOAT7, SRRT, OGFR, ZNF446, ADRM1, ACTMAP, BAZ1B, DDX27, RBM42, MAST2, LZTR1, SUPT5H, FTSJ3, GPI, NOP56, FKBP4, PSMC5, TPH1, NT5DC2, CDK5RAP1, HNF4G, CTNNBL1, CYTH4,
CACTIN, CSF1R, TOMM40, MLEC, TUBBP5, MYBL2, KMT2B, ORC1, ABHD4, PRKRIP1, EXO1, SGTA, ARMC7, ZNF384, ROGDI, EPHB4, MKI67, TAB1, CACNB3, CS, ATP5F1B, USH1C, SUPT6H, BAZ2A, BCS1L,
DCTN1, XRCC6, MLNR, NOC2L, HARS1, TRIM28, NOP2, KLHL18, PSMC4, SPR, PWWP3A, SNHG3, DGAT1, CADPS, SIRT6, PTOV1, TEAD4, GNRHR, RANBP3, PKMYT1, IRF3, SULT4A1, PPIP5K1, PRPF6, U2AF2,
PPP6R1, IL17RA, THOC5, SNRNP70, PIAS4, HYOU1, AUNIP, ZNF335, ACOT7, REG1A, C22orf46P, SF3B4, MKNK2, BAG3, LAS1L, HEATR1, IMPDH1, TUBB4B, ATP5F1D, UTF1, KCNK12, TRIM36, CGB3, MUC2, SLC7A4,
ZNF444, CXXC1, AAAS, ZNF324, HJURP, PLD3, CDH12, ATXN7L3B, TNFSF9, CLSTN2, NPTX2, MYRIP, UGT2A3, TACO1, ACO2, SLC15A3, PA2G4, SCAMP5, LRRC19, ADAP1, SUGP1, MAZ, GUCY2C, CIC, MARK4,
CNTN6, KBTBD11, CAMK2G, SSTR2, VAMP1, P4HB, CDC6, GTF2F1, HMGXB3, ARVCF, TEDC2, CLPTM1, MED9, SMG9, SLC5A6, CNP, PRKCA, POLD1, UBE2O, SLC26A6, PI4KA, TMEM147, NCAPH, CNOT3, USB1,
SPHK2, MAPK11, ASIC2, LONP1, EIF3D, BTNL2, MLF2, EEF2, ACVR1B, PEX2, AATF, UPF2, MC5R, RANGAP1, SRPK3, APLP1, CLSTN1, RAD51, ZNF574, RUSC1, TXN2, MPZ, WBP11, PPP2R5D, SPECC1L,
DMWD, DDX49, TPI1, SKA1, SLC19A3, MYO1A, HCK, KCNB1, PPDPF, GPRASP3, RPS28, INTS11, FANCC, GIPC2, AP2S1, ERC2, HLA-G, ZC3H3, ADAR, MAPRE2, COX6B1, GPS1, SCNM1, JPT1, MIEF1,
ARHGAP33, REXO4, HHLA2, BICRA, SMG5, TRAF2, CD81, NAA60, NSUN5, AAR2, GTSE1, ABCD1, SPTAN1, TMEM51, OR2W1, EFNB1, NRBP1, ATOH1, MAST1, CDC25A, MEP1A, TUBB3, TRHDE, ZMAT5, CDK11A,
CELSR3, GDPD2, CHRNA6, PPM1G, FABP2, PRRC2A, GAK, TRMU, POU2F1, WAS
